TGM2_KD_GSE23702_715_human_NB4 cells
Homo sapiens, Harmonizome dataset GEO Signatures of Differentially Expressed Genes for Gene Perturbations

Study: GSE23702
Link: http://www.ncbi.nlm.nih.gov/geo/query/acc.cgi?acc=GSE23702
Set type: gene perturbation
Association: gene-gene associations by differential expression of gene A following perturbation of gene B
Measurement: gene expression by microarray

Increased expression (213):
ACY3, ADAM21, ADAM9, ADPRM, AFF2, AKR1C2, ANGPTL5, ANKRD13C, ANKRD13C-DT, ANKRD20A8P, ANKRD29, ANXA1, AP1M2, AQR, ARHGAP28, ARHGEF28, ARMCX6, ARRDC4, ASNS, ATF4, ATP1A3, BCAT1, BCR, BTBD8, CA2,
CA8, CASS4, CASTOR3P, CCDC112, CCDC178, CCDC50, CCN6, CDK6, CEP170P1, CHRNB3, CIMIP4, CLDN20, CLEC4D, COL4A3, COL9A2, COLEC10, COX14, CP, CRADD, CSN2, CXCR6, CYC1, CYP2R1, CYP4A11, DEFB131A,
DHX38, DNAJB3P, DNASE1L3, DRC8, E2F5, ERVMER61-1, FAM90A1, FCRL6, FER, FIBP, FLJ13744, FLJ32742, FOXD2, GALNT3, GIPC3, GJA1, GRIN3B, GRTP1, GSPT2, GUCA1C, GUCY1B1, H2BC1, HFM1, HOOK3, HOXB9,
HSD17B12, HTR1F, HTR2A, ID4, IGF2BP2, IGLON5, IKZF3, IMMT, INSR, JAZF1, KBTBD12, KCNC4, KIF25, KLF1, KLF14, KLRC3, KRT37, LAMC1, LARP4B, LBX1, LCE1D, LENEP, LINC00305, LINC00537, LINC00851,
LINC02872, LIX1, LOC100131796, LOC100507646, LOC284788, LOC400590, LOC641367, LOXHD1, LRP6, LSM10, MAB21L2, MAGI2, MAP7D2, MBD3, MFAP4, MIR129-2, MIR98, MIRLET7A1, MIRLET7C, MOB1B, MRPL15, MSS51, MYADML, MYO15A, N4BP2L2,
NAF1, NFE4, NKX6-1, NMRAL2P, NRG4, NUF2, OARD1, OR10A5, OR10T2, OR2L2, OR52E2, OR5B17, OR5H6, OR6S1, PALD1, PCDHA1, PDE4DIP, PELI3, PEX2, PGLYRP1, PHGDH, PHLDA2, PLAAT2, PLCH1, POMP,
POTEA, PPP1R12B, PROK2, PRP4K, PRPF40A, PRR14, PSMA6, PSMG4, PTK7, PTPN13, PTPRB, RAB27B, RALGAPB, RALGPS2, RAPSN, RBMY2EP, RFC1, RNU105B, RNU5D-1, RPL32P3, RYR2, SCEL, SEPTIN12, SERINC1, SILC1,
SIN3A, SIN3B, SLC7A2, SLC9C1, SMARCA1, SMC4, SNCA, SND1, SNORD115-4, SNORD78, SPSB2, STK38L, TAS2R46, TBL2, TBX5, TENM2, THRAP3, TINAG, TMEM175, TMEM191A, TOPORS, TOX, TPM3, TRAT1, TTC9B,
UGT2B17, WDTC1, WT1-AS, XAGE5, YIF1B, ZDBF2, ZEB2, ZFP14, ZNF439, ZNF566, ZNF574, ZNF847P, ZZEF1

Decreased expression (269):
ABCA2, ABCA9, ACAP3, ACBD7, ADAMTS15, ADAMTS2, ADAMTS8, ADGRE1, ADPRH, ADPRS, ALYREF, ANKRD22, ANKRD30BP3, ANKRD36, APOL5, AQP9, ATG10, ATP6V1D, B3GALT1, BAG3, BPIFA2, BTN3A3, CCDC54, CCDC81, CCL22,
CCL24, CCRL2, CCT7, CD101, CD300LB, CD93, CEACAM1, CES1, CFP, CHI3L2, CLC, CLSTN1, COA8, COL3A1, CPEB1, CR1L, CTAG2, CTXN1, CX3CR1, CXCR2, CYP4F3, CYSLTR2, DAAM2, DDX60, DDX60L,
DHTKD1, DNAJB14, DNAJC27, EHD1, EHD3, EIF2B2, ELL2, EXD3, F13A1, FAM209B, FAM20C, FBXO11, FBXW9, FCRL3, FFAR2, FHIP1A, FLJ38894, FLJ45825, FLJ46120, FPR2, GBP3, GEMIN4, GFRA1, GHRL, GIMAP6,
GPR82, GPX4, GSDMA, HABP2, HAUS2, HECTD2, HK3, HOXA1, HP, HTN1, ICAM4, ID2, IFI35, IFI6, IFIT1, IFIT2, IFIT3, IFITM10, IL13RA2, IL21, IL31RA, IL6R, IRAK1, IRAK3, IRF8,
IRF9, ISCU, ITGA6, ITGAL, ITGAX, ITGB7, IZUMO4, JAML, KIAA0513, KRT17, LANCL1, LGALS4, LILRA2, LILRA5, LIX1L, LOC100049716, LOC100287869, LOC100288884, LRR1, LRRC25, LSP1, MAFB, MAPK15, MIR215, MIR517C,
MIR9-3, MIR96, MLKL, MMP8, MOCS3, MPP7, MROH5, MRPL49, MST1, MTFMT, MUC20, NCBP2, NCF2, NCOA4, NDUFB3, NFKBID, NIPAL1, NLRC4, NME2, NRBP2, NRCAM, NUCKS1, OAS1, OAS2, OAS3,
OK/SW-CL.58, OR10A6, OR4K17, OR4N2, OR6C74, OR6X1, OR8H1, OR8H2, OSBPL10, OXCT2, P2RY13, PALLD, PARP14, PARP9, PCDHB16, PCDHB6, PHC3, PHLDB3, PIAS4, PIH1D2, PIK3R3, PKIA, PKIG, PLAAT4, PLD4,
PLXNC1, PMP2, POR, PPP1R14D, PPP1R42, PRO2964, PSMD9, PTGS1, PTMS, PUDP, QPCTL, RAB1A, RAB3C, RASSF10, RBMS3, RDH10, RFC4, RFLNB, RIGI, RNF20, RNF213, RNPC3, RPL35A, RYR3, SAMD9,
SCARNA11, SDS, SEL1L3, SELL, SELP, SEMA6B, SEMG1, SEPT5-GP1BB, SERPINA1, SERPINB2, SIGLEC12, SLC22A16, SLC25A20, SLC43A2, SLCO3A1, SLFN5, SNORA2B, SNORD115-14, SNORD115-2, SNORD115-21, SNORD115-33, SNORD115-48, SNORD116-28, SNORD20, SPANXD,
SPP1, SRPX, STAT1, STBD1, STX2, TBC1D25, TEAD4, TGM2, THAP2, THBS1, TLCD3B, TLR3, TMEM14C, TMEM229B, TMEM45A, TMEM62, TNFAIP2, TNFRSF19, TNFRSF9, TNRC6B, TPRX1, TSGA10IP, TTC41P, TXK, UACA,
UBL4A, UFL1, UGT2B10, USP33, USPL1, VIT, VSIG4, WSB2, ZC3H4, ZNF20, ZNF224, ZNF479, ZNF528, ZNF578, ZNF737, ZNF75D, ZNF826P, ZNF865, ZRANB1
